# VDR knockdown 96h HT29

Organism: Homo sapiens
Source: Enrichr library L1000 Kinase and GPCR Perturbations
Set type: genes differentially expressed after knockdown, knockout, mutation or overexpression of the named gene
Resource: https://clue.io/

Up-regulated or higher (300):
OR2H2, PDX1, CDK19, NCK2, SLC49A3, HCRTR1, HBQ1, KIF2C, TMEM222, HOXB8, CDC20, TSKS, DHRS7, SESN1, PITPNM3, HEBP1, HRH2, TBCE, CANT1, TTC21B, KNL1, SLC25A4, NPPC, OPRD1, PHLDB1,
COL19A1, LY6G6E, IFNB1, AGFG2, TXN2, SEC63, MYH15, PARP2, MYCBP2, COQ6, GNAS, SMIM14, ADGRL3, ZKSCAN5, GNPTAB, CRYBB1, SP3P, BECN1, GUCY2F, THRA, OPN1SW, WASHC5, LPAL2, POLR2B, GARNL3,
ZBTB33, CCDC82, NUDT18, VENTXP1, RPL41, ADAM30, TRIM62, RPL23A, LPGAT1, SEMA7A, ZNF3, CST2, KIAA0087, LPA, KCNV1, MBNL1, LOC1720, LINC00652, DRD3, IFNA1, HAAO, PEX7, SCRT1, BRAP, GPR85,
AKIRIN2-AS1, LIM2, MNX1, OSGIN2, ICMT, BPY2, VPS45, CCDC57, GCM1, FLJ13224, B3GNT4, NEUROD4, KLHL35, ACR, SLITRK2, ZNF205-AS1, PCBD1, KRT19P2, SPAM1, APOE, OGFOD2, CHRND, CSPP1, TEX41, FOXL1,
RRAGB, BLZF1, RPL5, TRMO, TFG, ZNF75D, ASCL3, RSRC1, SLC25A3, WNT6, TRAV8-3, KRTAP5-9, UGT2B15, WDR59, TRAFD1, IFNA2, MKRN3, GRN, CDH20, N4BP2L2-IT2, FLJ20712, RBM34, HMGCL, JAK3, MAGEC3,
MIA2, MED23, GADD45A, RPS18, BMP8B, CYP2U1, XCR1, TXK, AZGP1P1, RPS6KA1, NR2C1, MAPK1IP1L, MRPL41, ADCY10, ZNF174, SLC35B1, PABPC1, STAMBPL1, APOOL, PRCP, TMEM50A, PTPN6, ATXN7L1, B3GALT5, MFAP3L,
RPLP1, LAMA1, RBM26, AMDHD2, EPM2A, OR3A2, PCDHB1, CPLANE2, PCNA, PRDM11, SENP5, MON2, GNAT1, BCL9, HTR6, LMOD1, C22orf46P, RELB, GABRQ, INVS, IL23A, GLRA1, ULBP1, TRIM33, RPS24,
PI4KB, TRBV10-2, PIAS1, SCTR, VPS39, MPC2, RPA4, DGKB, IGH, TAS2R14, FAM204A, ATP8B3, ASAH1, RAVER2, FOXRED2, PSMD9, FAM110D, PAPPA2, STK3, RPS6, ATXN2L, VIPR2, ACAA1, STXBP2, TK2,
CRHR2, LARGE1, CCDC92, MIA3, RTCA, SATB1, RAB11FIP2, DCAF8, RPS10, ZNF507, SOX5, HLA-DRA, SPG21, PSMD4, MTF2, DTNB, FAM3A, TRIM48, GIPR, HMG20B, SYNGR1, PAK4, BTN2A3P, PHGDH, SKIC2,
PMFBP1, OPRK1, DECR1, FBXW4P1, CHEK2, RPS15, TP53BP1, USP2, ADAMTS8, GPER1, ZNF839, RPL37, IFNA10, TMEM109, FN3KRP, JADE2, SLC25A14, RBMX2, FBXO42, EGOT, C11orf24, RPS12, NAA60, KDM2A, ZNF81,
VSX1, RPS23, PSMB1, COPB2, PVT1, MAPKAPK5-AS1, EXTL1, DRD1, KCNK13, PHF2, RPL32, FAM32A, ZNF254, ATG4B, H2AP, CRYBA1, SGCD, SUV39H1, BRD8, BAZ2B, RPS16, MPIG6B, KLRC4, CDK5, PPP2R5A,
TPT1, ADGRE5, TDRKH, PRKN, SLC4A10, JPH2, LOC79015, CDC14A, SPR, TRPV5, SNRNP35, KCNH1, LCOR, SEC31B, HYDIN, RPLP0, CATSPERZ, HSD3B1, TIAM2, LOC257152, CNNM1, C2CD5, CPEB3, OMP, LMF1

Down-regulated or lower (300):
ABCC9, ABO, ACTG1, ADAM19, ADGRE3, ADGRF1, ADRA1D, AFF2, AGMAT, AK2, AKT2, ANKMY1, ANKRD34C, ANXA7, AOC2, AP3B2, ARF6, ARFIP2, ARMCX4, ATAD3A, ATF1, ATF7, ATP11A, AURKA, AURKB,
AVPR2, BBS9, BLMH, BLVRA, BRSK2, BTNL2, C22orf31, CACNA1G, CACNG5, CALU, CASP3, CBX8, CCDC28B, CCDC30, CCNB2, CCT8L2, CD320, CDK13, CDKL2, CDKN2A, CERNA1, CHRNB3, CLIC1, CNGB1, CNOT3,
COA1, CRK, CROCC, CROCCP3, CTLA4, CYP2F1, DCC, DCLK2, DCUN1D2, DDX18, DDX28, DENND2D, DERA, DFFB, DHX34, DLGAP2, DNAH3, DNAJC15, DOCK9, DRC11, DSPP, DTX3, EEF1G, EIF2B5, EIF4G2,
EIF5, EMC1, EMILIN2, EML3, EMSY, EXTL3, EZH2, F2RL3, FAABTP, FAM182B, FAM66D, FGF23, FGFR1, FOXL2, FOXN3-AS2, FSTL4, G3BP1, GABRD, GART, GATA2, GCNT4, GFOD3P, GLI2, GNAT2, GNB1L,
GNB5, GPC1, GPR176, GRM1, GTPBP8, H2AC4, H4C2, HDAC6, HEXA-AS1, HK1, HNRNPU, HRAS, HS3ST3B1, HTR7, IARS2, IL17A, IL21, IL3, IMPG2, ITFG2, ITGA2, KCNA10, KCNJ9, KIF25, KIFBP,
KLHL22, LATS1, LINC01587, LIPA, LIPE, LMTK2, LOC100287483, LOC100294145, LRAT, MAGOH2P, MAPK11, MAPRE3, MAT2A, MATN1, MBOAT7, MCM3, MCM3AP, MIF, MNAT1, MRPS16, MS4A2, MTA1, MTNR1A, MYC, NAA80,
NAT10, NCAPH2, NDUFAF5, NRF1, NRP2, NSD3, NUP188, NUP85, OPRM1, OR10H1, OR1F2P, OSBPL7, OSM, OTUB1, OTUD7B, P2RX3, P2RY10, PAGR1, PCDHB11, PCDHGA8, PCDHGC3, PCGF1, PCNX2, PDE3A, PGM1,
PHEX, PIDD1, PKD1, PKD1L1-AS1, PKNOX1, PLA2G2F, POLDIP3, POLG, POLR1E, POMT2, POU3F4, PPP2R1B, PRDM9, PRKCE, PRMT2IP, PRSS23, PSPN, PTPRJ, PUF60, PYGO1, QTGAL, RAB11FIP3, RALA, RARA, RARB,
RBBP9, RBFA, RBFOX2, RECQL5, RFX1, RIC8A, RNH1, RNLS, ROM1, RPIA, RPL27, RPL29, RPL35A, RPL9, RPP38, RPS14, RRN3P1, RRP8, RUVBL1, RXRB, S100A5, SAFB, SCNN1G, SDHB, SH2B1,
SIVA1, SLC12A4, SLC13A4, SLC25A22, SLC25A30, SLC39A9, SLC6A11, SLC6A6, SLC75A1, SMARCB1, SMYD5, SNCG, SNX13, SOS2, SP1, SPAG8, SPATA31C2, SPDEF, SPIN2A, SRSF1, ST3GAL4, SUMO2, SYN3, SYPL1, TAAR3P,
TACR1, TADA2A, TAF4, TAS2R7, TBC1D22B, TBC1D29P, TBL1Y, TBX6, TEP1, TEX13B, TFDP3, THAP11, THAP3, TIMM50, TIPARP, TMA7, TMEM238L, TMEM259, TNFRSF8, TNKS, TNPO2, TOMM70, TOP3A, TOPBP1, TRA2B,
TRIM3, TRO, TRPC3, TSHB, TSSC4, TTC27, TTC4, TUB, TUBB7P, TXNRD1, VN1R1, VPS13D, WAPL, WNT3, ZDHHC6, ZFP37, ZFYVE9, ZKSCAN8, ZNF132, ZNF221, ZNF335, ZNF391, ZNF549, ZNF614, ZNF74
